Organism: Homo sapiens
Source: Harmonizome dataset LINCS L1000 CMAP Chemical Perturbation Consensus Signatures
Set type: small molecule perturbation
Association: gene-small molecule associations by differential expression of gene following small molecule perturbation
Measurement: gene expression by L1000 assay

Increased expression (258):
LAMA3, FPGS, USF2, PJA1, AKAP8L, PEPD, HBB, ABCC8, HCRTR2, TAF7L, MYBL2, COX7A1, SRPK3, RPS6KA4, SHB, H1-10, PRICKLE3, TSR2, RHOBTB1, CNN2, SZRD1, CCDC88A, ENG, ANAPC2, TFAP2B,
CCL24, TGFB1, U2AF2, PAK4, PPP2R1A, SUGP1, RHBG, EDA2R, HIVEP3, KCNQ1, MUC6, RGS4, LCN2, MPP3, ACOT11, FGF7, ONECUT2, CLCA2, GTF2A1, KCNC4, SLC2A4RG, TAAR5, ARPC4, LMTK2, RNH1,
SMAD9, CARTPT, NRBP1, CHGB, MAP7D3, RUSC2, CA11, UBTF, GALNT8, SLC26A4, CACNB4, AKIP1, PKMYT1, COLGALT1, CREB3, ITGA8, RBM42, INSL3, TESK1, TEAD4, CD82, DGKZ, GPX1, ATG7, RGS3,
KREMEN2, NHLH2, DNAJC4, SPI1, GPR31, HES2, ANO10, PRDM16, MAPK8IP2, ZFPL1, NTF3, MAPKAP1, TRIM3, PIP, SMG6, KCNJ3, ZC3H3, NDOR1, ARSJ, PTGER1, CACNA2D1, FUT6, TBX5, TPM2, UTF1,
PFKL, SUPT6H, TP53, VIPR1, MYBPH, YWHAE, SH2B2, TMEM39B, PEF1, SARS2, PRKAA2, HACL2, ZC4H2, SEMA6B, TLN1, GNAO1, S100A9, ECM1, SEZ6L, SCN1B, BRMS1, CD68, SNX17, UTS2, SSB,
PIH1D1, NPC1L1, PTPA, BFSP2, LIG1, CNOT3, PRAMEF10, ANXA6, INA, MMP24, MAP3K20, SH3GL1, S100A7, BCAS4, TAGLN, APLP1, ALX3, HGH1, AKR7A3, ARL6IP4, OGFR, TOLLIP, FZR1, SLC1A7, ETFB,
TFF2, CCNK, VASP, FOXE1, SBNO2, FOXH1, CDK9, MAP3K5, CAPNS1, TBL3, GJB4, CALM3, FLAD1, ATP9A, PLD3, CHRND, TNFSF18, TAS2R3, PBX3, PLEK2, ICOSLG, SSBP3, DDX6, FSTL3, ANXA10,
ART1, DIRAS3, TRH, SCMH1, SPTB, PDE7B, NREP, OR52A1, DCAF17, MAP3K7CL, NHERF2, HAPLN1, LSM14A, NUAK1, ETV2, THAP4, LRP3, SMG1, NPDC1, MPO, SLC12A4, MID1IP1, XAB2, SLC16A3, TLE5,
HS6ST1, GREM1, PITX1, HOXA7, FOXRED2, SMARCB1, PPP6R3, COPE, IL24, PGLYRP1, ZNF335, IRF2BP1, MEGF9, COXFA4L2, C1GALT1, BDKRB1, ROGDI, WDR18, ARID5A, RORC, SLCO1B3, GNG13, HCRT, ANGPT4, FTL,
IKBKE, VIPR2, HEATR1, KLHDC3, HSD17B3, RANGAP1, INE1, CDH16, OR10C1, IRF3, GPI, TPST2, MAP7, GRK2, GET1, CYP1A2, CLDN18, ADTRP, FGFR4, APAF1, INPP5J, BAK1, CERS6, BEND5, NCF4,
ZNF79, ITGB6, RHBDL1, SLC5A5, ITGA5, NEUROD4, RCAN2, EPHB2

Decreased expression (160):
SOX10, SOHLH2, HEY2, RPS6KA5, ROPN1B, LONP2, MATN2, PMEL, PPT2, TAP2, ELF5, MAGEC2, STK26, SLC26A2, EBLN2, FOXO1, EFNB3, TTC17, WIPI1, SEC11A, KCNK1, STXBP6, FADS1, TJP1, DUSP4,
CD55, DHRS11, SFRP1, MLANA, ATXN7, RAPGEF2, YES1, MIA, NDE1, DYRK2, C9orf78, BACH2, LARGE1, SP110, SEMA3A, PTPRR, COBL, BTG1, CDK7, GULP1, PTPRC, RAB9A, GREB1, RIPK2, TAOK3,
CHRDL1, SLC25A5, CREB5, KIF14, GYG2, SASH1, PIK3R3, ALDH1A2, C1QTNF3, WASHC5, UPF3B, OSBPL9, PEX1, AGAP1, ST3GAL5, MAGEC1, RGS20, TFAP2C, MMP16, PSME1, RNF144A, CFI, AIFM1, BTN3A2, ABHD6,
SPG11, PIK3C2B, WIF1, SLC30A9, ANKS1A, NDUFAF1, ERBB3, DRC9, FAM111A, HDAC4, ADGRG2, YOD1, KIF13B, FANCI, PCDH17, COLEC12, MYLIP, RHOQ, ST8SIA1, TRIB2, EPOR, PLCE1, ZSCAN16, SLC27A6, SQLE,
PI15, GATAD1, PRKAR2B, FBXL7, TESK2, TYR, MAN2A2, LDAH, MTM1, SRI, ETFA, NUDT13, ERAP2, PPM1A, WDR26, MRPL16, NR2F2, GAREM1, GPM6B, MALT1, KHDC4, EDRF1, MERTK, CTSK, CDH1,
CNIH3, IRF4, DGUOK, PPARG, PDE8A, TMEM258, MAGEA11, TCTN3, ZNF516, PITPNA, FNBP4, PHKB, SENP7, TSG101, ACTL8, HECA, DHRS2, ZWILCH, MITF, MEOX1, HAL, APOO, SOX5, SORBS1, LRPAP1,
DAP3, SIK1, WASF3, PELO, ARAP2, PI4K2A, SCUBE2, SSH1, ZSCAN18, ADGRG1

Gene set: BRD-K24133768
